Gene set: PRISTANE 15979 mouse GSE17297 sample 3229
Species: Mus musculus
Database: Enrichr library Drug Perturbations from GEO
Study: GSE17297
Set type: genes differentially expressed after treatment with a drug or compound
Resource: http://www.ncbi.nlm.nih.gov/geo/

Up-regulated or higher (291):
Msr1, Ftl1, Lcp1, Serping1, Tmem176b, Alox5ap, Lilrb4a, Tmsb4x, Spp1, Ier3, Ifitm1, Nkain4, Rps2, Serpinb6a, Rps3a1, Serpina3n, Gatm, Ifi44, Rpl32, H2-Eb1, Folr2, Pla2g7, Fcgr4, Ccl8, Lgals3,
H2-Ea, Cd9, Xdh, Srgn, Pdpn, Rps7, Cst3, Gbp2, Npl, Slfn3, Cd68, Cxcl16, Cxcl2, Ninj1, Ifi205, Bst2, Sdcbp, H2-K1, Nfkbia, Anxa3, Pcna, Ms4a4c, Adgre5, Tapbp, Rpl10a,
Rtp4, LOC100503055, Fxyd5, Usp18, S100a4, C4b, Fpr2, Pfn1, Shisa5, Rps5, Psmb9, Gbp10, Ms4a6d, Chi3l1, Arhgdib, Hspa5, Rps18-ps6, Rpl13a, Rpl18a, Cndp2, Clec4e, LOC100048552, C3, Ctsa, Zbp1,
P4hb, Timp2, Ccl12, Csf1r, Hexa, Adam8, Dmkn, Cd14, Rps27a, Sirpa, Pld4, E430024C06RIK, Bgn, Isg15, Slc3a2, Ly6a, Mt2, Apoe, Mmp12, Rap1b, Lgals3bp, Rps19, Lyz2, Fcgr2b, Tmed9,
C1s1, Ptma, Clec4d, Ptprc, Cxcl13, Itm2a, Arpc1b, Jchain, Efhd2, S100a8, Ifi47, Psap, Trim30a, Cbr2, Basp1, Lyz1, Xaf1, Wfdc17, Slfn4, Prr13, Ifi35, 3930401B19Rik, Ccl2, LOC630855, Ly6e,
Ctsd, Tcirg1, Rhoj, Oas1a, Ctss, Gpx1, Ctsh, Ptgis, Il1b, Tgm2, Ms4a6b, Cyba, Cfp, Fn1, Mpeg1, Igh-VJ558, Clec7a, Ifi211, Mrc1, Itgax, Cstb, H2-Q6, Gvin1, Gpnmb, Anxa1,
Oasl2, Aif1, Clic1, Sgk1, Oasl1, H2-D1, Slc15a3, Cybb, Spi1, Rpl34, Ccl6, Gm12508, Ngp, Fcgr1, Rnf149, Rbp1, Rnaset2b, Fcgr3, LOC100038947, Fcer1g, Cnn3, Igkv6-23, Rps28, Ifit3, Iigp1,
Cotl1, Psme1, Ms4a7, Hp, C1qa, C1qb, Clu, Litaf, C2, Ccl9, Rps10, Ctsz, C1qc, Cyth4, C3ar1, Rplp0, Samd9l, Igkv8-30, Lst1, Actr3, Ifit1, Rpl35a, Plek, Ifi202b, Gfpt2,
Iglc3, Cd52, Irf7, Tgfbi, Tmsb10, Ccl21a, Rpn1, 1200016E24RIK, Gm6402, Gm10269, Rsad2, Rpl13, Clec4a3, Emilin2, Rnf213, Psmb8, Ccl7, Manf, Smpdl3a, Lgals9, Lsp1, Ifih1, Ncf2, Pira1, Lcn2,
Rpl36a, Rps8, S100a9, 1200015M12Rik, Rpl8, Rpl28, Sh3bgrl3, F7, Psmb10, Tyrobp, Sat1, LOC100044627, Lum, Atp6ap2, Rnh1, Tgtp1, Fau, Mcl1, Ifit2, Pld3, C1ra, Actg1, Lgmn, Gda, Adgre1,
Saa3, F13a1, Col1a1, Ms4a6c, Ifitm3, Itgb2, Acod1, Ly6c1, H2-T23, Ly86, Rdh10, Ifi30, Cd74, Timp1, Cd53, Hexb, H2-Aa, Igtp, Arpc3, Rpl17-ps9, Phf11d, Pnp, Plac8, Msn, Grn,
H2-Ab1, Slpi, Col3a1, Ifitm2, Tmem176a, Gusb, Emp3, Ncf4, Slc11a1, Ncf1, Oas2, Hck, Gm8225, Col1a2, Arg1, Bcl2a1d

Down-regulated or lower (309):
Abca8a, Acaa1b, Acaca, Acad11, Acadl, Acadm, Acadvl, Acat1, Acbd4, Acly, Aco2, Acp5, Acsl1, Acss2, Actg2, Adh1, Adig, Adipoq, Adipor2, Adrb3, Agpat2, Ak2, Alad, Aldh1a7, Aldh6a1,
Aldoa, Amy1, Ank, Aoc3, Aox1, Ap3s1, Aplp2, Apol6, Arxes2, Atp1a2, Atp5f1a, Atp5f1b, Atp5f1c, Atp5f1d, Atp5mc3, Atp5me, Atp5mf, Atp5mj, Atp5mk, Atp5pb, Atp5pd, Atp5pf, Atp5po, Bag1, BB144871,
BC094435, Bcap31, Bcat2, Bckdha, Bckdhb, Bkgd, Bnip3, Bscl2, C1qtnf12, Ca3, Cat, Cav1, Cav2, Cavin2, Ccnd2, Cd1d1, Cd59a, Cd81, Cdo1, Cebpa, Ces1d, Ces1f, Cfd, Chchd10, Chchd2,
Chpt1, Chst1, Cidea, Cidec, Cisd1, Cmbl, Cnn1, Col4a1, Col4a2, Comt, Cox19, Cox4i1, Cox5a, Cox5b, Cox6a1, Cox6b1, Cox6c, Cox7a2, Cox8a, Cox8b, Coxfa4, Cs, Csde1, Csrp1, Scp2,
Cyb5a, Cyc1, Cyp2e1, Dbi, Decr1, Dgat1, Dgat2, Dnajc15, Dpt, Dstn, Ech1, Echdc1, Echs1, Eci1, Eif4ebp1, Elovl5, Elovl6, Eno1b, Enpep, Epas1, Ephx2, Etfa, Etfb, Fabp4, Fads3,
Fah, Fasn, Fdx1, Fgfrl1, Fh1, Fitm2, Fmo1, Fxyd1, G0s2, Gatd3a, Gchfr, Gcsh, Ghitm, Ghr, Ginm1, Glrx5, Glul, Cycs, Gm10221, Gm13363, Gm4076, Gnai1, Gpat3, Gpd1, Gpihbp1,
Gpx4, Gsn, Gsta4, Gstm1, Gstz1, H2ac18, Hacd2, Hadh, Hadha, Hadhb, Hba-a1, Hibadh, Higd2a, Hmgcs1, Hsd11b1, Hsd17b12, Hsd17b4, Hspd1, Idh1, Idh3g, Ifi27, Insig1, Irs1, Iscu, Itih5,
Laptm4b, Ldha, Lims2, Lipe, Lpin1, Lpl, Maob, MARC2, Mdh1, Mdh2, Mfng, Mgll, Mgst3, Mknk2, Mlf2, Mlxipl, Mmd, Mpc1, Mpc2, Myl9, Mylk, Nckap1, Ndufa1, Ndufa13, Ndufa3,
Ndufa6, Ndufa9, Ndufb11, Ndufb3, Ndufb4, Ndufb5, Ndufb6, Ndufb8, Ndufb9, Ndufc1, Ndufs1, Ndufs2, Ndufs3, Ndufs5, Ndufs7, Ndufv1, Ndufv2, Ndufv3, Nnat, Nudt18, Nudt4, Orm1, Ormdl3, Paip2, Pank3,
Pccb, Pck1, Pcx, Pde3b, Pdha1, Pdhb, Pebp1, Pgd, Pgrmc1, Phlda3, Plaat3, Plin4, Pmpcb, Pnpla2, Pnpla3, Rbp4, Rbp7, Polr2l, Ppia, Prdx3, Prkar2b, Prnp, Prxl2a, Psmb7, Ptp4a1,
Tns1, Pygb, Pygl, Reep5, Reep6, Retn, Retnla, Rheb, Rras, S100a11, Cd36, Scd1, Sdha, Sdhb, Selenbp1, Selenop, Selenow, Sfxn1, Sik2, Slc1a5, Slc24a3, Slc25a1, Slc25a10, Slc27a1, Slc2a4,
Slc36a2, Slc7a10, Smoc1, Sncg, Acat2, Sod1, Sorbs1, Sparcl1, Srebf1, Suclg1, Sult1a1, Tagln, Taldo1, Me1, Tecr, Thrsp, Tkt, Tmem120a, Tmem120b, Tmt1a, Tmt1a2, Trappc6b, Trarg1, Trf, Tspan3,
Txnip, Uck1, Uqcr11, Uqcrb, Uqcrc1, Uqcrc2, Uqcrfs1, Uqcrh, Ywhab
